Organism: Homo sapiens
Source: BioGRID ORCS
Library: CRISPRa (Weissman, 2014) (CRISPRa, activation, sunCas9)
Format: Pool, negative selection
Genes scored: 15977
Analysis: Log2 Fold Change (L2FC)
Hit criterion: Score.1 (Gamma (normalized log2e/t)) <= -0.1
Study: Gilbert LA (2014), PMID 25307932

Hits (142):
- CEBPA (CCAAT enhancer binding protein alpha): Gamma (normalized log2e/t) -0.524
- TGFBR2 (transforming growth factor beta receptor 2): Gamma (normalized log2e/t) -0.486
- CDKN1C (cyclin dependent kinase inhibitor 1C): Gamma (normalized log2e/t) -0.465
- PLK4 (polo like kinase 4): Gamma (normalized log2e/t) -0.453
- PRTG (protogenin): Gamma (normalized log2e/t) -0.411
- TP73 (tumor protein p73): Gamma (normalized log2e/t) -0.411
- SPI1 (Spi-1 proto-oncogene): Gamma (normalized log2e/t) -0.385
- RHOXF2 (Rhox homeobox family member 2): Gamma (normalized log2e/t) -0.378
- RHOXF2B (Rhox homeobox family member 2B): Gamma (normalized log2e/t) -0.378
- FOXL2NB (FOXL2 neighbor): Gamma (normalized log2e/t) -0.377
- HNF4A (hepatocyte nuclear factor 4 alpha): Gamma (normalized log2e/t) -0.317
- SLC4A1 (solute carrier family 4 member 1 (Diego blood group)): Gamma (normalized log2e/t) -0.306
- ATL1 (atlastin GTPase 1): Gamma (normalized log2e/t) -0.267
- HSPD1 (heat shock protein family D (Hsp60) member 1): Gamma (normalized log2e/t) -0.262
- IKZF3 (IKAROS family zinc finger 3): Gamma (normalized log2e/t) -0.259
- IGDCC3 (immunoglobulin superfamily DCC subclass member 3): Gamma (normalized log2e/t) -0.249
- FOXO4 (forkhead box O4): Gamma (normalized log2e/t) -0.238
- HOXA13 (homeobox A13): Gamma (normalized log2e/t) -0.231
- PRDM1 (PR/SET domain 1): Gamma (normalized log2e/t) -0.229
- RIPK2 (receptor interacting serine/threonine kinase 2): Gamma (normalized log2e/t) -0.229
- COL1A1 (collagen type I alpha 1 chain): Gamma (normalized log2e/t) -0.224
- HOXC13 (homeobox C13): Gamma (normalized log2e/t) -0.219
- COL2A1 (collagen type II alpha 1 chain): Gamma (normalized log2e/t) -0.207
- BAK1 (BCL2 antagonist/killer 1): Gamma (normalized log2e/t) -0.204
- KIF18B (kinesin family member 18B): Gamma (normalized log2e/t) -0.192
- GKAP1 (G kinase anchoring protein 1): Gamma (normalized log2e/t) -0.191
- POU4F3 (POU class 4 homeobox 3): Gamma (normalized log2e/t) -0.19
- MAP3K21 (mitogen-activated protein kinase kinase kinase 21): Gamma (normalized log2e/t) -0.189
- DOC2A (double C2 domain alpha): Gamma (normalized log2e/t) -0.188
- NIT1 (nitrilase 1): Gamma (normalized log2e/t) -0.185
- CTSD (cathepsin D): Gamma (normalized log2e/t) -0.185
- RNF182 (ring finger protein 182): Gamma (normalized log2e/t) -0.184
- OTOP2 (otopetrin 2): Gamma (normalized log2e/t) -0.184
- NR5A1 (nuclear receptor subfamily 5 group A member 1): Gamma (normalized log2e/t) -0.179
- CDKN1A (cyclin dependent kinase inhibitor 1A): Gamma (normalized log2e/t) -0.176
- SNAI1 (snail family transcriptional repressor 1): Gamma (normalized log2e/t) -0.176
- FOXA1 (forkhead box A1): Gamma (normalized log2e/t) -0.173
- HES7 (hes family bHLH transcription factor 7): Gamma (normalized log2e/t) -0.173
- DUSP9 (dual specificity phosphatase 9): Gamma (normalized log2e/t) -0.173
- AHR (aryl hydrocarbon receptor): Gamma (normalized log2e/t) -0.17
- BRF2 (BRF2 general transcription factor IIIB subunit): Gamma (normalized log2e/t) -0.166
- BCL2L11 (BCL2 like 11): Gamma (normalized log2e/t) -0.166
- CEBPE (CCAAT enhancer binding protein epsilon): Gamma (normalized log2e/t) -0.163
- PTPN1 (protein tyrosine phosphatase non-receptor type 1): Gamma (normalized log2e/t) -0.161
- FOXL2 (forkhead box L2): Gamma (normalized log2e/t) -0.16
- IFI6 (interferon alpha inducible protein 6): Gamma (normalized log2e/t) -0.158
- PLXNA3 (plexin A3): Gamma (normalized log2e/t) -0.158
- ZBTB10 (zinc finger and BTB domain containing 10): Gamma (normalized log2e/t) -0.158
- IER5L (immediate early response 5 like): Gamma (normalized log2e/t) -0.157
- ARID1A (AT-rich interaction domain 1A): Gamma (normalized log2e/t) -0.153
- NIN (ninein): Gamma (normalized log2e/t) -0.152
- IGDCC4 (immunoglobulin superfamily DCC subclass member 4): Gamma (normalized log2e/t) -0.148
- ZBTB4 (zinc finger and BTB domain containing 4): Gamma (normalized log2e/t) -0.146
- CDC42 (cell division cycle 42): Gamma (normalized log2e/t) -0.142
- PIK3CB (phosphatidylinositol-4,5-bisphosphate 3-kinase catalytic subunit beta): Gamma (normalized log2e/t) -0.142
- PMPCA (peptidase, mitochondrial processing subunit alpha): Gamma (normalized log2e/t) -0.141
- WASF2 (WASP family member 2): Gamma (normalized log2e/t) -0.137
- SMAGP (small cell adhesion glycoprotein): Gamma (normalized log2e/t) -0.137
- CARD19 (caspase recruitment domain family member 19): Gamma (normalized log2e/t) -0.137
- NEK6 (NIMA related kinase 6): Gamma (normalized log2e/t) -0.137
- AZIN1 (antizyme inhibitor 1): Gamma (normalized log2e/t) -0.136
- ATP5MK (ATP synthase membrane subunit k): Gamma (normalized log2e/t) -0.136
- KIF2C (kinesin family member 2C): Gamma (normalized log2e/t) -0.136
- IQSEC1 (IQ motif and Sec7 domain ArfGEF 1): Gamma (normalized log2e/t) -0.135
- JUN (Jun proto-oncogene, AP-1 transcription factor subunit): Gamma (normalized log2e/t) -0.132
- PLEKHO2 (pleckstrin homology domain containing O2): Gamma (normalized log2e/t) -0.132
- PITPNC1 (phosphatidylinositol transfer protein cytoplasmic 1): Gamma (normalized log2e/t) -0.132
- CDC42EP2 (CDC42 effector protein 2): Gamma (normalized log2e/t) -0.132
- ABCB9 (ATP binding cassette subfamily B member 9): Gamma (normalized log2e/t) -0.13
- CRYBG2 (crystallin beta-gamma domain containing 2): Gamma (normalized log2e/t) -0.128
- CDK14 (cyclin dependent kinase 14): Gamma (normalized log2e/t) -0.128
- CAPNS1 (calpain small subunit 1): Gamma (normalized log2e/t) -0.126
- RNF213 (ring finger protein 213): Gamma (normalized log2e/t) -0.126
- GAA (alpha glucosidase): Gamma (normalized log2e/t) -0.125
- FEV (FEV transcription factor, ETS family member): Gamma (normalized log2e/t) -0.124
- PDE6G (phosphodiesterase 6G): Gamma (normalized log2e/t) -0.123
- POU3F2 (POU class 3 homeobox 2): Gamma (normalized log2e/t) -0.123
- AKAP4 (A-kinase anchoring protein 4): Gamma (normalized log2e/t) -0.123
- CKS1B (CDC28 protein kinase regulatory subunit 1B): Gamma (normalized log2e/t) -0.123
- PLEKHG5 (pleckstrin homology and RhoGEF domain containing G5): Gamma (normalized log2e/t) -0.123
- ARRDC3 (arrestin domain containing 3): Gamma (normalized log2e/t) -0.122
- STIL (STIL centriolar assembly protein): Gamma (normalized log2e/t) -0.122
- CEBPB (CCAAT enhancer binding protein beta): Gamma (normalized log2e/t) -0.121
- UBE2U (ubiquitin conjugating enzyme E2 U): Gamma (normalized log2e/t) -0.121
- WWP1 (WW domain containing E3 ubiquitin protein ligase 1): Gamma (normalized log2e/t) -0.12
- TRIM50 (tripartite motif containing 50): Gamma (normalized log2e/t) -0.12
- FOXA3 (forkhead box A3): Gamma (normalized log2e/t) -0.119
- CBL (Cbl proto-oncogene): Gamma (normalized log2e/t) -0.119
- FBN3 (fibrillin 3): Gamma (normalized log2e/t) -0.118
- CHEK1 (checkpoint kinase 1): Gamma (normalized log2e/t) -0.118
- TBCK (TBC1 domain containing kinase): Gamma (normalized log2e/t) -0.118
- PTGFR (prostaglandin F receptor): Gamma (normalized log2e/t) -0.116
- GTPBP2 (GTP binding protein 2): Gamma (normalized log2e/t) -0.116
- RBPMS2 (RNA binding protein, mRNA processing factor 2): Gamma (normalized log2e/t) -0.116
- EIF4G1 (eukaryotic translation initiation factor 4 gamma 1): Gamma (normalized log2e/t) -0.116
- PRR12 (proline rich 12): Gamma (normalized log2e/t) -0.115
- MIA3 (MIA SH3 domain ER export factor 3): Gamma (normalized log2e/t) -0.115
- ZMYM2 (zinc finger MYM-type containing 2): Gamma (normalized log2e/t) -0.114
- PANK2 (pantothenate kinase 2): Gamma (normalized log2e/t) -0.114
- CELF2 (CUGBP Elav-like family member 2): Gamma (normalized log2e/t) -0.113
- CYB561D1 (cytochrome b561 family member D1): Gamma (normalized log2e/t) -0.113
- ZBTB42 (zinc finger and BTB domain containing 42): Gamma (normalized log2e/t) -0.112
- DBF4 (DBF4-CDC7 kinase regulatory subunit): Gamma (normalized log2e/t) -0.112
- ZRANB3 (zinc finger RANBP2-type containing 3): Gamma (normalized log2e/t) -0.112
- CCNG2 (cyclin G2): Gamma (normalized log2e/t) -0.112
- CDKN1B (cyclin dependent kinase inhibitor 1B): Gamma (normalized log2e/t) -0.112
- TYR (tyrosinase): Gamma (normalized log2e/t) -0.11
- MRPL55 (mitochondrial ribosomal protein L55): Gamma (normalized log2e/t) -0.11
- PPP1R9A (protein phosphatase 1 regulatory subunit 9A): Gamma (normalized log2e/t) -0.109
- UBASH3A (ubiquitin associated and SH3 domain containing A): Gamma (normalized log2e/t) -0.109
- AKT1 (AKT serine/threonine kinase 1): Gamma (normalized log2e/t) -0.109
- FOXO3 (forkhead box O3): Gamma (normalized log2e/t) -0.108
- RRH (retinal pigment epithelium-derived rhodopsin homolog): Gamma (normalized log2e/t) -0.107
- NTNG2 (netrin G2): Gamma (normalized log2e/t) -0.107
- TNFRSF10A (TNF receptor superfamily member 10a): Gamma (normalized log2e/t) -0.106
- SVBP (small vasohibin binding protein): Gamma (normalized log2e/t) -0.106
- DPEP1 (dipeptidase 1): Gamma (normalized log2e/t) -0.106
- PTPN9 (protein tyrosine phosphatase non-receptor type 9): Gamma (normalized log2e/t) -0.106
- MIER3 (MIER family member 3): Gamma (normalized log2e/t) -0.106
- RHBG (Rh family B glycoprotein): Gamma (normalized log2e/t) -0.106
- CDC42BPG (CDC42 binding protein kinase gamma): Gamma (normalized log2e/t) -0.105
- ZNF783 (zinc finger protein 783): Gamma (normalized log2e/t) -0.105
- FOXF1 (forkhead box F1): Gamma (normalized log2e/t) -0.104
- ZNF107 (zinc finger protein 107): Gamma (normalized log2e/t) -0.104
- DLG5 (discs large MAGUK scaffold protein 5): Gamma (normalized log2e/t) -0.104
- HPCA (hippocalcin): Gamma (normalized log2e/t) -0.104
- DNAAF19 (dynein axonemal assembly factor 19): Gamma (normalized log2e/t) -0.104
- MEMO1 (mediator of cell motility 1): Gamma (normalized log2e/t) -0.103
- ZBTB1 (zinc finger and BTB domain containing 1): Gamma (normalized log2e/t) -0.103
- CYBA (cytochrome b-245 alpha chain): Gamma (normalized log2e/t) -0.103
- SNTG2 (syntrophin gamma 2): Gamma (normalized log2e/t) -0.103
- PEG10 (paternally expressed 10): Gamma (normalized log2e/t) -0.102
- ZC3HAV1L (ZC3HAV1 like): Gamma (normalized log2e/t) -0.102
- FYN (FYN proto-oncogene, Src family tyrosine kinase): Gamma (normalized log2e/t) -0.101
- PMM1 (phosphomannomutase 1): Gamma (normalized log2e/t) -0.101
- HK2 (hexokinase 2): Gamma (normalized log2e/t) -0.101
- MADD (MAP kinase activating death domain): Gamma (normalized log2e/t) -0.101
- HOXB9 (homeobox B9): Gamma (normalized log2e/t) -0.101
- IPO5 (importin 5): Gamma (normalized log2e/t) -0.101
- GRID1 (glutamate ionotropic receptor delta type subunit 1): Gamma (normalized log2e/t) -0.101
- RFX3 (regulatory factor X3): Gamma (normalized log2e/t) -0.1
- EMP2 (epithelial membrane protein 2): Gamma (normalized log2e/t) -0.1

Screen: Gene activation decreases fitness in K-562
activation of hit genes results in decreased fitness
Cells: K-562 (Chronic Myeloid Leukemia Cell Line)
Setup: Timecourse, 10 Days
Phenotype: cell proliferation
